# CRCGN010_HEPG2_24H:L14

Organism: Homo sapiens
Source: Harmonizome dataset Carcinogenome Chemical Perturbation Carcinogenicity Signatures
Set type: small molecule perturbation
Association: gene-small molecule perturbation associations by differential expression of gene following small molecule perturbation
Measurement: gene expression by L1000 assay

iq 19.2 um perturbation at 24 h in HEPG2 (Carcinogenome)

Increased expression (33):
- ABCC5 (ATP binding cassette subfamily C member 5)
- MAP7 (microtubule associated protein 7)
- SQOR (sulfide quinone oxidoreductase)
- EAPP (E2F associated phosphoprotein)
- CCDC92 (coiled-coil domain containing 92)
- DENND2D (DENN domain containing 2D)
- MNAT1 (MNAT1 component of CDK activating kinase)
- NOTCH1 (notch receptor 1)
- HSPA1A (heat shock protein family A (Hsp70) member 1A)
- CSK (C-terminal Src kinase)
- CARMIL1 (capping protein regulator and myosin 1 linker 1)
- HLA-DRA (major histocompatibility complex, class II, DR alpha)
- LCN2 (lipocalin 2)
- UBQLN2 (ubiquilin 2)
- STIMATE (STIM activating enhancer)
- CHMP6 (charged multivesicular body protein 6)
- STK10 (serine/threonine kinase 10)
- MAMLD1 (mastermind like domain containing 1)
- CXCL2 (C-X-C motif chemokine ligand 2)
- RELB (RELB proto-oncogene, NF-kB subunit)
- KIF5C (kinesin family member 5C)
- E2F2 (E2F transcription factor 2)
- GATA2 (GATA binding protein 2)
- ATP11B (ATPase phospholipid transporting 11B (putative))
- NPDC1 (neural proliferation, differentiation and control 1)
- NFATC4 (nuclear factor of activated T cells 4)
- TIPARP (TCDD inducible poly(ADP-ribose) polymerase)
- BTBD1 (BTB domain containing 1)
- TTC1 (tetratricopeptide repeat domain 1)
- POLE2 (DNA polymerase epsilon 2, accessory subunit)
- LMO2 (LIM domain only 2)
- EDN1 (endothelin 1)
- WDR82 (WD repeat domain 82)

Decreased expression (31):
ST6GALNAC2, DNM1L, ABCB6, TARBP1, GOLT1B, LDHD, UGDH, SLC7A5, ZNF586, CDC20, EIF5, IARS2, CCNB1, PCNA, LOC124907782, FAIM, HYOU1, PCK2, YME1L1, XPNPEP1, PPOX, MAP4K4, PKIG, MAPK13, FGFR4,
TAF2, SNX11, WASHC4, RFC2, VDAC1, SULT1A2
